Organism: Homo sapiens
Source: Enrichr library LINCS L1000 Chem Pert Consensus Sigs
Set type: genes differentially expressed after treatment with a drug or compound
Resource: https://maayanlab.cloud/sigcom-lincs/#/Download

Up-regulated or higher (243):
CALCOCO2, CLDN10, PTN, PCLO, IFI44, MUC5B, IL13RA2, CCND3, MICA, CNN3, BSG, PDLIM7, MYH10, TIPARP, ENPP1, LAMP5, SORL1, SLC4A1, EPN2, GOLGA7, BRD4, MMP9, IFT57, NHERF1, ASNS,
ELP1, ZNF580, OXA1L, CHAC1, MMP10, CEACAM8, PXMP2, CHST1, MAN1C1, SNAPC1, WT1, WDTC1, PCSK6, TRH, FOSB, SCNN1A, IPO7, DUSP2, FCGBP, ST3GAL5, ERP44, PLCB3, LTA4H, MAN2A1, IL6ST,
CES2, MAGEA6, TSPAN5, NR2F1, CD55, MAST3, GLO1, ARHGEF18, TMOD1, FBXO21, ATP6V1D, CYP4B1, DEPTOR, STX1A, PTPN1, SRGN, MBNL2, CEMIP, CACNA2D2, CS, INSR, RCN2, GOT1, ACADM, DGKZ,
SH3GLB2, SIK1, DNAJC12, WLS, TCN1, ZMIZ1, TMEM243, CITED2, MXRA7, YPEL5, UBA7, MICAL2, FAM8A1, PAX5, EGR1, IFITM1, CDC42EP3, ILK, SDC2, PLCL1, RABGGTB, NME7, HPCAL1, SMAD7, MAGEA3,
AKR7A2, GSTA1, RAB5C, KLF2, SELENBP1, ATG2A, MAPKAPK2, MNAT1, RGS4, LIMA1, ARHGAP29, CEACAM1, SSBP3, NRGN, SERPINE1, ITM2C, IDH3A, TLN1, CPNE3, DHRS2, PCP4, ZNF331, LIMD2, TGFB1, MAGEA12,
PRKCA, SUB1, WFDC2, RCOR1, TIMM9, CYCS, VCL, LPIN1, PLAAT4, ZDHHC11, TSPAN13, GNA11, ITK, FAM120A, EZR, TMEM158, CETN2, TFRC, AOPEP, ADD3, L1CAM, SIX1, CCN1, AKR7A3, CAMK2N1,
LBH, ZSCAN18, MGAM, CHIT1, CCN2, GLS, PGGHG, VPS28, TNC, SLC15A2, ACTN4, MRPL40, AGT, TLE4, PRSS3, PLAT, NELL2, ALDOB, CAMP, WIPI1, SLC46A3, SERPINB9, ADRA2C, GALC, SERPINB1,
CCK, MTUS1, NR4A1, NR4A2, EMX2, DMBT1, LIPA, SNX7, ABCA7, DEFA4, RNF167, CAP2, CDK5, SHC1, VAMP7, HEBP1, EGR3, ITM2A, STAT1, SSX2IP, LCN2, SLC22A4, LRP5, OAT, NDNF,
ZFP36, DYNLT1, CTR9, IFI6, BPI, CKB, EFHD1, GPD1L, POLR1D, LRRFIP1, STUB1, MAX, PRKACB, HLTF, FAM13A, NSMF, CETN3, NQO2, GNAS, JUN, FYB1, CTSZ, GATM, TUBB2A, RRS1,
STN1, AKAP12, PRPF4, C4BPB, KLHDC2, PEG3, SFTPB, SPTAN1, UCP2, AGTPBP1, AMIGO2, ESYT1, TUBB2B, EIF3M, STC1, ITFG1, CPB1, TXN

Down-regulated or lower (247):
ASXL2 MTPAP MFAP5 NFKBIA S100A7 MED13 DLX5 ABCB4 ZNF160 RNASE1 KLHL41 TNFSF10 RHOD CADM1 NTS AK4 SPAG7 EFNA1 FABP5 ACKR3 CRP ACSL4 MS4A4A WDR13 ACSL1
PON2 SEMA3C USP6NL LEFTY1 FPR3 ABCA8 SUMO3 GPRC5A MAOA DCLK1 PHLDA3 SMCO4 HOPX FIS1 SMARCA4 SLC4A4 ZNF721 HAUS2 TNNI2 MYH2 TMEM97 CD36 PRR11 HDGFL3 AMACR
FXYD3 NPIPB3 CYP24A1 PBX3 CD209 GPX2 SCAND1 SLC16A1 GPM6B SH2B2 APOL3 ASPM VCAN RABEP2 HEY1 FOXM1 SLC43A3 LSM4 TLK2 MCM5 PTGIS FRZB ID4 SFRP4 CCN3
FEZ1 ANGPTL2 PLK1 ACLY PRDX4 VOPP1 CLIC2 ZBED1 FABP7 SPOCK1 PLA2G4C ELF4 NSD2 PLP1 MCTP1 ASPN DCN AQP9 ADIPOQ TYMP KIF14 GBE1 CENPF ADI1 ANK2
CKS2 KIF5B PTER ABCA6 CXCL14 TRIM29 MYBPC1 TNNC1 ZBTB20 SORBS3 IER5 MECOM CYBA DUSP4 LUM SPON2 QKI LTBR PKP1 MT1E EPHA3 ENPP4 SLAMF7 SCD5 E2F2
TTK COQ8A COL14A1 GSAP COX7A1 LOX ZMYM2 COMP TSPO AKR1C2 JAG1 COMT SLC25A13 SFRP1 CD86 TCF4 IGFBP6 CDC20 MYH11 CRYBG1 HSPB7 POSTN PDE1A TF RELN
SYBU KMT5B MYL2 ING3 CLEC3B CCNB1 RARRES2 PCNA FABP4 GLA SALL1 IRS2 GPRC5B CPM FMOD ENO3 C1S FBLN1 LGALS4 MMP7 NUP62 LBP TRMT2B GPX1 THBS4
CXCL5 CTBP2 ALCAM CYP1B1 SNX10 KRT19 CDH19 MEOX2 HMGB2 MRPS16 CALML5 PTPRZ1 MT1M NOTCH2NLA TTN RAB9A TGFBI ADH1B SELENOW PLEK GTSE1 NRCAM CDK2AP1 SOX17 SAT1
CDO1 ARPP19 TLK1 PTPRN2 UBE2E3 ATP1A2 S100P DIAPH2 SPINK1 FMO3 HSPA2 HMG20B HMMR SUV39H1 SCD GABRP P4HTM MELK FGF13 AKR1C1 COL11A1 IL1R1 CRYAB PBRM1 HOMER3
MAGED1 KEAP1 SORBS1 CCNB2 PMF1 MAPK1IP1L KMO PIR SLC39A6 MYOT MANSC1 NCK1 AUTS2 ATP8B1 TOR3A RBM3 APOD USP7 UBQLN2 HHEX EMP3 DEPP1

Gene list: BG-1007
